Organism: Homo sapiens
Source: CM4AI KOLF21J CRISPRi Gene Perturbation Atlas, Harmonizome

Up-regulated genes (263):
ABCA10, ABCC12, ABRA, ACER2, ACTL10, ADAM2, ADAM7, ADAMDEC1, AGAP9, AHSG, ALPG, ANKRD54, ANKRD62, APOA5, APOBEC1, APOH, AQP4, AQP6, ASB12, ASTL, ATP2A1, ATP6V1B1, AVPR1A, BANF2, BSX,
C15orf62, C16orf78, C19orf44, C3orf22, C5AR2, C9orf57, CBY2, CCDC190, CCL22, CCR3, CERKL, CFAP99, CHRD, CHRNG, CIDEA, CIMIP3, CMTM5, COL2A1, COPZ2, COX7B2, CRB1, CROCC2, CST9L, CT55, CTSD,
CTSF, CWC25, CYB561, DCAF5, DLGAP4, DNAAF3, DNAH6, DNAI2, DNAI7, DOK7, DUSP29, DVL1, EIF1B, ENTHD1, ETV3L, EVPLL, EYA3, FAM163A, FAM9B, FASLG, FDPS, FER1L6, FETUB, FLI1, FLNB,
FMOD, FNIP1, FOXD1, FPGS, FPR2, FSCB, FYB1, GCK, GDNF, GIP, GIPC3, GJA3, GJB6, GMCL2, GOLGA6C, GOLGA8M, GPR35, GPR52, H3C14, H3C3, HAUS5, HDAC7, HEATR9, HES4, HHLA2,
HLA-DQB2, HMX3, HNRNPDL, HPR, HRH4, HSF4, HTR1E, IFIT1B, IL2RA, IL36G, INPP4B, ISCA1, ISLR, ITIH6, KAZALD1, KCNA6, KCNH3, KCNK4, KCNMA1, KCTD10, KDF1, KIAA1755, KLHL38, KLK6, KLRF1,
KRT3, KRT72, L3MBTL3, LAMA3, LIPJ, LMAN2, LOC124905976, LOC124909439, LPIN1, LRRC14B, LRRC17, LRRC25, LRRC53, LRRC71, LRRC74B, LTBP2, MAGED4, MAML2, MCHR2, MMEL1, MMS22L, MPC2, MR1, MRC1, MRPL39,
MS4A3, MSLN, MSX2, MTMR4, MYO16, MYPN, NDRG1, NPR3, NR5A1, NXPE4, NXPH3, OLAH, OR10K1, OR2T8, OR51M1, OR52A5, OR5AN1, OR5AU1, OR8J1, OTOP3, OXT, PACS2, PADI4, PATE4, PCDHB1,
PCDHGB3, PDE6C, PDYN, PGLYRP1, PHF10, PHF19, PHYHIPL, PIAS1, PLD6, PNMA8B, POU3F4, POU4F2, PPP1R3A, PRLR, PSORS1C2, PTGDR2, PTPRC, RAB7A, RALY, RARRES2, RBM39, RBX1, REELD1, REM1, RNF6,
ROBO4, RTN4RL1, SAMD5, SCGN, SCNN1D, SCRT1, SEPTIN14, SETD2, SH2D7, SLC22A11, SLC25A10, SLC2A5, SLC35G5, SLC50A1, SLC5A8, SLC6A17, SLC6A7, SMCO1, SMYD5, SOX17, SPATA20, SPDYE8, SPHKAP, SPINK6, SPINK7,
SPMAP1, SRGN, SSTR3, STEAP4, STMN4, SYNGR4, TACR2, TBXT, TCTN2, TEX53, TFF2, TGM6, TM4SF19, TM4SF5, TMCO2, TMEM238L, TPRX1, TRIM47, TTC19, TTLL13, TTR, TUBA4B, UBXN2A, UGT2B4, VAPA,
VSX1, WFDC10A, WNT10B, WNT9B, XKR9, XPNPEP2, ZBTB40, ZNF211, ZNF257, ZNF442, ZNF569, ZNF595, ZSWIM5

Silenced gene: RBM15
